Organism: Homo sapiens
Source: Enrichr library LINCS L1000 Chem Pert
Set type: genes differentially expressed after treatment with a drug or compound
Resource: https://clue.io/

Up-regulated or higher (107):
- AAMDC (adipogenesis associated Mth938 domain containing)
- ABCG1 (ATP binding cassette subfamily G member 1)
- ABHD3 (abhydrolase domain containing 3, phospholipase)
- ADH1B (alcohol dehydrogenase 1B (class I), beta polypeptide)
- ADI1 (acireductone dioxygenase 1)
- AGT (angiotensinogen)
- AHCYL2 (adenosylhomocysteinase like 2)
- AKR1C1 (aldo-keto reductase family 1 member C1)
- AKR1C2 (aldo-keto reductase family 1 member C2)
- AKR1C3 (aldo-keto reductase family 1 member C3)
- AKR7A2 (aldo-keto reductase family 7 member A2)
- ANO10 (anoctamin 10)
- AP3D1 (adaptor related protein complex 3 subunit delta 1)
- ASAH1 (N-acylsphingosine amidohydrolase 1)
- ASMTL (acetylserotonin O-methyltransferase like)
- ASPN (asporin)
- ATF3 (activating transcription factor 3)
- ATP2A3 (ATPase sarcoplasmic/endoplasmic reticulum Ca2+ transporting 3)
- BAMBI (BMP and activin membrane bound inhibitor)
- BBLN (bublin coiled coil protein)
- BTG2 (BTG anti-proliferation factor 2)
- C14orf132 (chromosome 14 open reading frame 132)
- CACNA2D2 (calcium voltage-gated channel auxiliary subunit alpha2delta 2)
- CCDC85B (coiled-coil domain containing 85B)
- CCNG2 (cyclin G2)
- CD24 (CD24 molecule)
- CD36 (CD36 molecule (CD36 blood group))
- CDKN1A (cyclin dependent kinase inhibitor 1A)
- CYBA (cytochrome b-245 alpha chain)
- DAG1 (dystroglycan 1)
- DUSP22 (dual specificity phosphatase 22)
- EFHC1 (EF-hand domain containing 1)
- EFNB2 (ephrin B2)
- ENAH (ENAH actin regulator)
- EPS8 (EGFR pathway substrate 8, signaling adaptor)
- ETV5 (ETS variant transcription factor 5)
- EZR (ezrin)
- FABP4 (fatty acid binding protein 4)
- FGG (fibrinogen gamma chain)
- FOLR1 (folate receptor alpha)
- FTH1 (ferritin heavy chain 1)
- FYN (FYN proto-oncogene, Src family tyrosine kinase)
- G6PD (glucose-6-phosphate dehydrogenase)
- GALNT2 (polypeptide N-acetylgalactosaminyltransferase 2)
- GNAS (GNAS complex locus)
- GNB5 (G protein subunit beta 5)
- GOLGA8H (golgin A8 family member H)
- GRK5 (G protein-coupled receptor kinase 5)
- H1-2 (H1.2 linker histone, cluster member)
- H2AC6 (H2A clustered histone 6)
- H2BC12 (H2B clustered histone 12)
- H2BC12L (H2B clustered histone 12 like)
- H2BC5 (H2B clustered histone 5)
- HEBP1 (heme binding protein 1)
- HOXA10 (homeobox A10)
- HOXA5 (homeobox A5)
- ID1 (inhibitor of DNA binding 1)
- IFT25 (intraflagellar transport 25)
- ISYNA1 (inositol-3-phosphate synthase 1)
- JAK1 (Janus kinase 1)
- JUN (Jun proto-oncogene, AP-1 transcription factor subunit)
- KIF2C (kinesin family member 2C)
- LAGE3 (L antigen family member 3)
- LGMN (legumain)
- LRPAP1 (LDL receptor related protein associated protein 1)
- MAN1C1 (mannosidase alpha class 1C member 1)
- MEF2C (myocyte enhancer factor 2C)
- METRN (meteorin, glial cell differentiation regulator)
- MKNK2 (MAPK interacting serine/threonine kinase 2)
- MTUS1 (microtubule associated scaffold protein 1)
- MYH10 (myosin heavy chain 10)
- NCAM1 (neural cell adhesion molecule 1)
- NR4A2 (nuclear receptor subfamily 4 group A member 2)
- ODC1 (ornithine decarboxylase 1)
- ORM1 (orosomucoid 1)
- PBX1 (PBX homeobox 1)
- PEG10 (paternally expressed 10)
- PODXL (podocalyxin like)
- PRDM2 (PR/SET domain 2)
- PRKAR2B (protein kinase cAMP-dependent type II regulatory subunit beta)
- PTP4A1 (protein tyrosine phosphatase 4A1)
- REEP1 (receptor accessory protein 1)
- RGS16 (regulator of G protein signaling 16)
- RPS4Y1 (ribosomal protein S4 Y-linked 1)
- RPS6KA1 (ribosomal protein S6 kinase A1)
- RTN3 (reticulon 3)
- SELENOP (selenoprotein P)
- SHC1 (SHC adaptor protein 1)
- SIK1 (salt inducible kinase 1)
- SKAP2 (src kinase associated phosphoprotein 2)
- SLPI (secretory leukocyte peptidase inhibitor)
- SNRK (SNF related kinase)
- STOM (stomatin)
- STUB1 (STIP1 homology and U-box containing protein 1)
- STXBP1 (syntaxin binding protein 1)
- TESC (tescalcin)
- TFRC (transferrin receptor)
- TKT (transketolase)
- TMSB15A (thymosin beta 15A)
- TOB1 (transducer of ERBB2, 1)
- TPD52L1 (TPD52 like 1)
- TSPAN3 (tetraspanin 3)
- TXNRD1 (thioredoxin reductase 1)
- VAT1 (vesicle amine transport 1)
- XK (X-linked Kx blood group antigen, Kell and VPS13A binding protein)
- ZFP36 (ZFP36 zinc finger CCCH-type)
- ZNF331 (zinc finger protein 331)

Down-regulated or lower (164):
KRT14, GLUL, JADE2, TMEM176B, ELF5, NIBAN1, CX3CL1, PDZK1, CALML3, MMP7, PSMB9, COLEC12, HNRNPH3, PRSS23, MAFF, MAPK13, AK4, KRT5, TACSTD2, CFLAR, TRAC, OLFML3, IFI44, NFKBIA, GBP1,
CST1, CCL2, MYBL1, CRYAB, TRIM29, SDC4, IGLJ3, PYCR1, PHLDA1, ADAM12, ACSL1, LRRC41, EFS, RCN1, PRKCA, IGFBP5, SLC1A3, NREP, CXCL10, EGF, MOK, IL32, XIST, LMCD1, MTMR2,
S100A2, TNFRSF11B, KRT23, SERPINE1, ACTG2, CALB1, PSMB8, NRIP3, RHOBTB3, SERPINA1, ANXA1, MYLK, TM4SF1, CXCL6, RGCC, DOCK10, TNC, TMEM176A, KRT19, SMCO4, CLEC5A, FOSL1, EDN1, PLPPR1, ICAM1,
SORBS2, RASGRP1, AK5, TNFAIP2, TNFAIP6, VCAM1, CAPN2, STC2, BCAT1, FNDC3B, COPS7A, SLC7A11, CXCL14, TARP, GPR171, CRYBG1, PDE4B, TRAF1, SUSD5, EFHD1, IGF2BP3, SORBS3, IGL, TCEAL9, CRABP2,
CDC42EP3, CYP4A11, MT1E, AZGP1, RTP4, DPYSL3, MME, CXCL9, S100A11, POLE2, TPM4, WNT5A, PDZK1IP1, GLIPR1, SCD, MYL9, GBP2, ADGRG1, HMGCS2, SEZ6L2, ITGBL1, SMAD1, YWHAE, APOD, COL6A2,
GZMB, MAL, SATB2, TPM1, POSTN, TRBC1, TBL1XR1, VCAN, HAPLN1, IDO1, AUTS2, IFIT5, REXO2, FABP7, CXCL11, IGFBP3, GSTO1, IL7R, RAB25, KLK11, DBI, ANPEP, SRPX2, CXCL8, LOX,
CXCL1, AQP3, CXCL12, XBP1, PRR16, S100A1, PRKD3, SCRG1, INHBA, FKBP11, OAS2, IL1RN, IFRD2, PLAU

Set: LJP008 HA1E 24H-PFI-1-10
